# 7d PAP

Organism: Rattus norvegicus
Source: Enrichr library TG GATES 2020
Set type: genes differentially expressed in rat or human cells and tissues after a compound
Resource: https://toxico.nibiohn.go.jp/english/

Genes (81):
- Abhd3 (abhydrolase domain containing 3, phospholipase)
- Ablim3 (actin binding LIM protein family, member 3)
- Acsm3 (acyl-CoA synthetase medium-chain family member 3)
- Adgrv1 (adhesion G protein-coupled receptor V1)
- Aldh1a1 (aldehyde dehydrogenase 1 family, member A1)
- Aldh1a7 (aldehyde dehydrogenase family 1, subfamily A7)
- Aldh1b1 (aldehyde dehydrogenase 1 family, member B1)
- Ankrd13c (ankyrin repeat domain 13C)
- Anxa7 (annexin A7)
- Aplp2 (amyloid beta precursor like protein 2)
- Arhgap6 (Rho GTPase activating protein 6)
- Asf1b (anti-silencing function 1B histone chaperone)
- Aspm (assembly factor for spindle microtubules)
- Aurkb (aurora kinase B)
- C18h18orf54 (similar to human chromosome 18 open reading frame 54)
- Cask (calcium/calmodulin dependent serine protein kinase)
- Ccdc59 (coiled-coil domain containing 59)
- Ccdc71 (coiled-coil domain containing 71)
- Ccnb1 (cyclin B1)
- Cdca2 (cell division cycle associated 2)
- Cdkn3 (cyclin-dependent kinase inhibitor 3)
- Cirbp (cold inducible RNA binding protein)
- Cisd2 (CDGSH iron sulfur domain 2)
- Cyp1a1 (cytochrome P450, family 1, subfamily a, polypeptide 1)
- Dhrs7 (dehydrogenase/reductase 7)
- Dio1 (iodothyronine deiodinase 1)
- Dmxl1 (Dmx-like 1)
- Eri2 (ERI1 exoribonuclease family member 2)
- Espl1 (extra spindle pole bodies like 1, separase)
- Exosc3 (exosome component 3)
- Extl2 (exostosin-like glycosyltransferase 2)
- Fam168a (family with sequence similarity 168, member A)
- Folr2 (folate receptor beta)
- GM14744
- GM37013
- Gnl2 (G protein nucleolar 2)
- Hnrnpu (heterogeneous nuclear ribonucleoprotein U)
- Ildr2 (immunoglobulin-like domain containing receptor 2)
- Jun (Jun proto-oncogene, AP-1 transcription factor subunit)
- Kif20a (kinesin family member 20A)
- Cdk1 (cyclin-dependent kinase 1)
- LOC102555400
- Med14 (mediator complex subunit 14)
- Lss (lanosterol synthase)
- Mad2l1 (mitotic arrest deficient 2 like 1)
- Mpzl2 (myelin protein zero-like 2)
- Mtmr7 (myotubularin related protein 7)
- Nacc2 (NACC family member 2)
- Ngdn (neuroguidin)
- Nrip1 (nuclear receptor interacting protein 1)
- Nsmce3 (NSE3 component of SMC5/6 complex)
- Nuf2 (NUF2 component of NDC80 kinetochore complex)
- Pclaf (PCNA clamp associated factor)
- Pde4b (phosphodiesterase 4B)
- Pira2 (paired-Ig-like receptor A2)
- Plscr1 (phospholipid scramblase 1)
- Ppara (peroxisome proliferator activated receptor alpha)
- Prc1 (protein regulator of cytokinesis 1)
- Psmg3 (proteasome assembly chaperone 3)
- Ptpn4 (protein tyrosine phosphatase, non-receptor type 4)
- Rbm39 (RNA binding motif protein 39)
- Rbp7 (retinol binding protein 7)
- Rnf6 (ring finger protein 6)
- Ro60 (Ro60, Y RNA binding protein)
- Sds (serine dehydratase)
- Slc16a13 (solute carrier family 16, member 13)
- Slc1a6 (solute carrier family 1 member 6)
- Slc25a25 (solute carrier family 25 member 25)
- Slc27a5 (solute carrier family 27 member 5)
- Spc25 (SPC25 component of NDC80 kinetochore complex)
- Tcf19 (transcription factor 19)
- Tead1 (TEA domain transcription factor 1)
- Tfdp2 (transcription factor Dp-2)
- Thumpd1 (THUMP domain 1 NAT10 acetyltransferase adaptor)
- Tnfaip2 (TNF alpha induced protein 2)
- Trim59 (tripartite motif-containing 59)
- Tsc22d1 (TSC22 domain family, member 1)
- Ube2c (ubiquitin-conjugating enzyme E2C)
- Ugt2b1 (UDP glucuronosyltransferase 2 family, polypeptide B1)
- Unc5cl (unc-5 family C-terminal like)
- Wdr3 (WD repeat domain 3)
